Gene set: NFE2L2 KO MOUSE GSE18344 CREEDSID GENE 1258
Species: Mus musculus
Database: Enrichr library TF Perturbations Followed by Expression
Study: GSE18344
Set type: genes differentially expressed after knockdown, knockout, mutation or overexpression of the named gene
Resource: http://www.ncbi.nlm.nih.gov/geo/

Up-regulated or higher (84):
- Grp (gastrin releasing peptide)
- Adamts20 (ADAM metallopeptidase with thrombospondin type 1 motif 20)
- Adh7 (alcohol dehydrogenase 7 (class IV), mu or sigma polypeptide)
- Adm (adrenomedullin)
- Angptl1 (angiopoietin-like 1)
- Birc5 (baculoviral IAP repeat-containing 5)
- Ccl17 (C-C motif chemokine ligand 17)
- Ccl22 (C-C motif chemokine ligand 22)
- Ccr6 (C-C motif chemokine receptor 6)
- Cd40 (CD40 antigen)
- Cd8b1 (CD8 subunit beta 1)
- Ch25h (cholesterol 25-hydroxylase)
- Clec5a (C-type lectin domain family 5, member a)
- Commd9 (COMM domain containing 9)
- Cped1 (cadherin-like and PC-esterase domain containing 1)
- Csrp3 (cysteine and glycine-rich protein 3)
- Cst8 (cystatin 8 (cystatin-related epididymal spermatogenic))
- Cxcl13 (C-X-C motif chemokine ligand 13)
- Cysltr1 (cysteinyl leukotriene receptor 1)
- Dcun1d4 (defective in cullin neddylation 1 domain containing 4)
- Dhrs7c (dehydrogenase/reductase 7C)
- Dmkn (dermokine)
- Exosc3 (exosome component 3)
- Fam199x (family with sequence similarity 199, X-linked)
- Frem1 (Fras1 related extracellular matrix protein 1)
- Gan (giant axonal neuropathy)
- Gja5 (gap junction protein, alpha 5)
- Gmfg (glia maturation factor, gamma)
- Gpr34 (G protein-coupled receptor 34)
- H2bc13 (H2B clustered histone 13)
- H2bc18 (H2B clustered histone 18)
- H4c3 (H4 clustered histone 3)
- Hpgd (hydroxyprostaglandin dehydrogenase 15 (NAD))
- Il12a (interleukin 12a)
- Isg15 (ISG15 ubiquitin-like modifier)
- Itga2 (integrin alpha 2)
- Itgb8 (integrin beta 8)
- Itgbl1 (integrin, beta-like 1)
- Kbtbd4 (kelch repeat and BTB (POZ) domain containing 4)
- Lum (lumican)
- Ly6d (lymphocyte antigen 6 family member D)
- Mettl18 (methyltransferase like 18)
- Mid2 (midline 2)
- Mpp4 (membrane protein, palmitoylated 4 (MAGUK p55 subfamily member 4))
- Mrpl55 (mitochondrial ribosomal protein L55)
- Myo1h (myosin 1H)
- Myoz2 (myozenin 2)
- Ndel1 (nudE neurodevelopment protein 1 like 1)
- Nthl1 (nth (endonuclease III)-like 1 (E.coli))
- Pgap2 (post-GPI attachment to proteins 2)
- Pln (phospholamban)
- Prkg2 (protein kinase, cGMP-dependent, type II)
- Ptger2 (prostaglandin E receptor 2 (subtype EP2))
- Ptgir (prostaglandin I receptor (IP))
- Pttg1ip (pituitary tumor-transforming 1 interacting protein)
- Rbm45 (RNA binding motif protein 45)
- Rnd3 (Rho family GTPase 3)
- SAA3P
- Sdc4 (syndecan 4)
- Sfxn4 (sideroflexin 4)
- Slc26a4 (solute carrier family 26, member 4)
- Slurp1 (secreted Ly6/Plaur domain containing 1)
- Snord47 (small nucleolar RNA, C/D box 47)
- Spata7 (spermatogenesis associated 7)
- Spdyaos (speedy/RINGO cell cycle regulator family member A, opposite strand)
- Srl (sarcalumenin)
- St8sia4 (ST8 alpha-N-acetyl-neuraminide alpha-2,8-sialyltransferase 4)
- Tax1bp1 (Tax1 (human T cell leukemia virus type I) binding protein 1)
- Tcap (titin-cap)
- Tdg (thymine DNA glycosylase)
- Tecrl (trans-2,3-enoyl-CoA reductase-like)
- Tex26 (testis expressed 26)
- Tff2 (trefoil factor 2 (spasmolytic protein 1))
- Tfpi2 (tissue factor pathway inhibitor 2)
- Timp1 (tissue inhibitor of metalloproteinase 1)
- Tlr1 (toll-like receptor 1)
- Tnfsf9 (tumor necrosis factor (ligand) superfamily, member 9)
- Tnnc1 (troponin C, cardiac/slow skeletal)
- Trim68 (tripartite motif-containing 68)
- Trmt5 (TRM5 tRNA methyltransferase 5)
- Veph1 (ventricular zone expressed PH domain-containing 1)
- Vnn1 (vanin 1)
- Wdr5b (WD repeat domain 5B)
- Zng1 (Zn regulated GTPase metalloprotein activator 1)

Down-regulated or lower (406):
Abca2, Abcd1, Abhd17a, Acads, Ace, Acox2, Acsf2, Actn1, Adamtsl4, Adamtsl5, Adgrg1, Adgrl1, Adora1, Agap3, Agpat2, Alas2, Anpep, Anxa11, Aoc3, Aox1, Ap2a1, Arhgap10, Arhgap33, Arhgdia, Arhgef1,
Arl8a, Atg9a, Atoh8, Atp1b2, Atp6v0a1, Atxn2l, Bag6, Baiap2l1, Batf2, Bbc3, Bcam, Bcat2, Bcr, Blvrb, Bpifb1, Cacnb3, Cadm4, Calcoco1, Capn1, Capn5, Card10, Carm1, Cc2d1a, Ccdc92, Ccl5,
Cd300lg, Cd79a, Cd99, Cdc42ep1, Cdc42ep4, Cdh5, Cebpa, Cebpb, Cep250, Chd3, Chpf, Cic, Cidea, Cidec, Cited2, Clip2, Cln6, Cnot12, Col15a1, Coro2b, Coro6, Cox4i2, Cpox, Cpt1b, Creld1,
Csf2ra, CSF2RBP1, Ctdnep1, Ctdsp1, Ctif, Ctxn1, Cuedc1, Cwc22, Ddx19a, Dedd2, Def6, Dennd1a, Dgat2, Dmpk, Dot1l, Dtx3, Efhd1, Lbp, Ehmt2, Eif4ebp2, Elf5, Eln, Eno2, Nbl1, Ephb4,
Epn1, Extl3, Fam110a, Fastk, Fbrs, Fbxo31, Fbxw5, Fiz1, Fkbp8, Flot2, Flt4, Fmnl1, Fmo5, Fndc5, Fntb, Foxj1, Foxp4, Fto, Furin, Gclc, Gdpd2, Git1, Gjb2, Gli1, Gnai2,
Gp9, Gpr137, Gpsm3, Gpx2, Grb2, Grin2c, Grk2, Gse1, Gstm1, Gstm2, Gzmb, Hlx, Hmg20b, Homer3, Hook2, Hpn, Hs6st1, Hsf4, Hspb7, Igfbp2, Igfbp4, Ighg1, Igsf8, Il2rb, Inafm1,
Ino80b, Irf2, Irf2bp1, Irf7, Islr, Itga2b, Itga3, Itga5, Itgb4, Jak3, Jph2, Jup, Kcnk3, Kctd17, Khsrp, Kifc2, Klf15, Klf2, Klf4, Klhdc8b, Kmt2b, Krt79, Krt80, Lbh, Leng8,
Lfng, Lgals3bp, Lgals4, Lipa, Lipg, Lmod1, Lrfn4, Lrp10, Lrp5, Ltbp4, Ltbr, Man1b1, Map3k11, Map3k6, Map7d1, Mapkapk2, Mapre3, Marco, Mark2, Mark4, Mast3, Maz, Med16, Mex3d, Mical2,
Midn, Mief2, Mink1, Mknk2, Mlxipl, Mocs1, Mpp2, Mrtfa, Mtch1, Myo18a, Ncdn, Ncln, Ncor2, Nectin2, Nfe2l2, Nfic, Nkx2-1, Notch3, Nova2, Nptx1, Nr1d1, Nr4a1, Nrgn, Nt5dc2, Ntf5,
Numbl, Nynrin, Ogdh, Orm1, Osgin1, Otop1, P3h3, Pacs1, Padi4, Pak4, Palm, Paqr4, Parvb, Parvg, Pcdh1, Pced1b, Pck1, Pdk2, Pdk4, Penk, Per1, Per2, Pglyrp1, Phgdh, Pianp,
Pip5k1c, Pitpnm2, Plekhg5, Plekho2, Plin4, Plk3, Plod3, Plscr3, Pltp, Pmepa1, Polr2a, Rbp7, Ppbp, Ppp1r18, Ppp1r1b, Ppp1r37, Ppp2r5b, Ppp6r1, Prkag3, Prkar2b, Prr12, Prss22, Prss8, Psmc3ip, Ptms,
Ptpn23, Pxk, Pygm, R3hdm2, Ralgds, Rap1gap, Rapgef1, Rara, Rasal3, Rasgef1b, Rasip1, Raver1, Rbck1, Reep6, Rfng, Rgl3, Rgma, Rhob, Rin3, Ring1, Rnf216, RNU7-1, Rps6ka4, Rusc2, Samd4b,
Sap30l, Sbf1, Scaf1, Scly, Scn1b, Scnn1a, Selenon, Sema3f, Septin1, Sf3a2, Sgsm3, Sh2b3, Sh2d3c, Shank3, Shb, Sipa1, Six5, Ski, Slc25a1, Slc25a23, Slc27a1, Slc35c1, Slc48a1, Slc6a4, Slc7a5,
Slc9a1, Smarcc2, Smoc1, Smtn, Snai1, Snca, Sod3, Sorbs3, Sox13, Spen, Spi1, Spock2, Spta1, Src, Ssh3, Stard10, Steap3, Ston2, Sts, Syde1, Sytl1, Syvn1, Tbc1d13, Tbc1d22b, Tbx2,
Tbx21, Tbxas1, Me1, Tead2, Tent5b, Tesk1, Them6, Thy1, Ticam1, Tinagl1, Tle2, Tle5, Tmcc2, Tmem151a, Tmem45b, Tnn, Tns2, Tnxb, Tomm6, Trarg1, Trim32, Trim47, Trim5, Triobp, Tsc2,
Tst, Ttyh3, Tubb1, Tubb4a, Ubald1, Ubap2, Ube2o, Ubl7, Ubqln4, Ucp1, Ugt1a10, Ulk1, Unk, Usp2, Vamp2, Vars1, Vasp, Vat1, Vegfb, Vps52, Wbp2, Wdtc1, Xirp1, Zbtb39, Zbtb45,
Zbtb7b, Zc3h3, Zfp57, Zfpm1, Zmiz2, Sp2
